Set: Hydroxyurea_NCI-H661
Species: Homo sapiens
Database: Harmonizome dataset Tahoe Therapeutics Tahoe 100M Perturbation Atlas
Description: Hydroxyurea perturbation in NCI-H661 cell line (Tahoe Therapeutics)
Set type: drug perturbation
Association: gene-drug perturbation associations by differential expression of gene following drug perturbation
Measurement: gene expression by RNA-seq

Increased expression (100):
SPAG9 ZNF292 MRPS30 MKLN1 WDR43 HMGA1 ANXA5 PFN1 RPL5 EIF3H MED13L B4GALT5 NCAM2 BTAF1 SOX5 NAMPT CALCR MB21D2 MTF2 PPTC7 TRIO FAM171B FBXO11 PABPC1 NFKBIA
ADGRG6 PAWR UPP1 RHEB ANKRD11 CNOT4 FN1 RAB7A MAP4K5 HSP90AA1 EPB41L2 RTN4 KMT2E CCND1 FOXO1 TMEM87A POU2F1 NDRG1 DNAJC1 SREK1 PDE4D SEMA3A RAB1A UBE2G1 IMMP2L
RPL17-C18orf32 RAD23B RPL30 ZFP36 LHFPL6 PGAP1 FTL FAM133B SMURF2 GAB2 ZC3HAV1 ANK2 JMJD1C ORC4 PNISR RPL28 SLC44A5 ZEB2 MBNL2 NFAT5 MAP3K2 PPP1R12A RNASEH2A USP3 LAPTM4A
NOP58 RPS24 RYBP GDI2 LRRN3 TUSC3 FLNB KLHDC10 USP12 RPLP1 ARIH1 TNPO1 RBM39 UBE2D3 FAM168A SEC31A S100A10 PSMD14 RPS12 RREB1 PELI1 RPS6KC1 NOCT CXCL8 TBL1XR1

Decreased expression (100):
- COL11A1 (collagen type XI alpha 1 chain)
- VIM (vimentin)
- NPM1 (nucleophosmin 1)
- HSP90AB1 (heat shock protein 90 alpha family class B member 1)
- COL5A2 (collagen type V alpha 2 chain)
- COL3A1 (collagen type III alpha 1 chain)
- ITGAV (integrin subunit alpha V)
- HSPA5 (heat shock protein family A (Hsp70) member 5)
- PRKDC (protein kinase, DNA-activated, catalytic subunit)
- TOP2A (DNA topoisomerase II alpha)
- TMSB4X (thymosin beta 4 X-linked)
- HNRNPU (heterogeneous nuclear ribonucleoprotein U)
- HSP90B1 (heat shock protein 90 beta family member 1)
- SNX6 (sorting nexin 6)
- ADGRL2 (adhesion G protein-coupled receptor L2)
- TMSB10 (thymosin beta 10)
- UACA (uveal autoantigen with coiled-coil domains and ankyrin repeats)
- CDH6 (cadherin 6)
- MKI67 (marker of proliferation Ki-67)
- NTM (neurotrimin)
- IQGAP1 (IQ motif containing GTPase activating protein 1)
- HCN1 (hyperpolarization activated cyclic nucleotide gated potassium channel 1)
- AHNAK (AHNAK nucleoprotein)
- SFRP4 (secreted frizzled related protein 4)
- PHIP (PHIP subunit of CUL4-Ring ligase complex)
- CKAP5 (cytoskeleton associated protein 5)
- HMGB2 (high mobility group box 2)
- RDX (radixin)
- LAMC1 (laminin subunit gamma 1)
- ATP5F1B (ATP synthase F1 subunit beta)
- NUCKS1 (nuclear casein kinase and cyclin dependent kinase substrate 1)
- ACTG1 (actin gamma 1)
- CTNNA2 (catenin alpha 2)
- AKAP12 (A-kinase anchoring protein 12)
- HNRNPH1 (heterogeneous nuclear ribonucleoprotein H1)
- SMC4 (structural maintenance of chromosomes 4)
- STAG2 (STAG2 cohesin complex component)
- CADM2 (cell adhesion molecule 2)
- RPS2 (ribosomal protein S2)
- PGK1 (phosphoglycerate kinase 1)
- CENPF (centromere protein F)
- YBX1 (Y-box binding protein 1)
- PRKD1 (protein kinase D1)
- SET (SET nuclear proto-oncogene)
- APP (amyloid beta precursor protein)
- MYL12B (myosin light chain 12B)
- HDAC9 (histone deacetylase 9)
- H1-4 (H1.4 linker histone, cluster member)
- RALGAPA1 (Ral GTPase activating protein catalytic subunit alpha 1)
- PRRC2C (proline rich coiled-coil 2C)
- ATRX (ATRX chromatin remodeler)
- CANX (calnexin)
- CALR (calreticulin)
- THBS1 (thrombospondin 1)
- ANKRD12 (ankyrin repeat domain 12)
- UBC (ubiquitin C)
- BMPR2 (bone morphogenetic protein receptor type 2)
- COL1A2 (collagen type I alpha 2 chain)
- STMN1 (stathmin 1)
- EEF2 (eukaryotic translation elongation factor 2)
- KDM3A (lysine demethylase 3A)
- HNRNPA1 (heterogeneous nuclear ribonucleoprotein A1)
- CLTC (clathrin heavy chain)
- ARL6IP1 (ARL6 interacting reticulophagy regulator 1)
- MYL6 (myosin light chain 6)
- GNAS (GNAS complex locus)
- NKTR (natural killer cell triggering receptor)
- MEIS2 (Meis homeobox 2)
- ARHGAP5 (Rho GTPase activating protein 5)
- MACF1 (microtubule actin crosslinking factor 1)
- TENM3 (teneurin transmembrane protein 3)
- TEX11 (testis expressed 11)
- CCT5 (chaperonin containing TCP1 subunit 5)
- CALU (calumenin)
- ILF3 (interleukin enhancer binding factor 3)
- LARS1 (leucyl-tRNA synthetase 1)
- XRCC6 (X-ray repair cross complementing 6)
- EIF3A (eukaryotic translation initiation factor 3 subunit A)
- TPM3 (tropomyosin 3)
- POTEF (POTE ankyrin domain family member F)
- SF3B2 (splicing factor 3b subunit 2)
- CEP350 (centrosomal protein 350)
- MAP4 (microtubule associated protein 4)
- XRCC5 (X-ray repair cross complementing 5)
- SIPA1L3 (signal induced proliferation associated 1 like 3)
- GPC3 (glypican 3)
- MDK (midkine)
- NASP (nuclear autoantigenic sperm protein)
- PDIA3 (protein disulfide isomerase family A member 3)
- CDK12 (cyclin dependent kinase 12)
- NR2F1 (nuclear receptor subfamily 2 group F member 1)
- MYH10 (myosin heavy chain 10)
- ASH1L (ASH1 like histone lysine methyltransferase)
- EIF4A2 (eukaryotic translation initiation factor 4A2)
- TPX2 (TPX2 microtubule nucleation factor)
- MNAT1 (MNAT1 component of CDK activating kinase)
- BACH2 (BACH transcriptional regulator 2)
- DNAJC5 (DnaJ heat shock protein family (Hsp40) member C5)
- TENM2 (teneurin transmembrane protein 2)
- MARCHF6 (membrane associated ring-CH-type finger 6)
